CPC011 PC3 6H-mirtazepine-10.0
Homo sapiens, Enrichr library LINCS L1000 Chem Pert

Set type: genes differentially expressed after treatment with a drug or compound
Resource: https://clue.io/

Up-regulated or higher (50):
- EN1 (engrailed homeobox 1)
- AGO2 (argonaute RISC catalytic component 2)
- BAHCC1 (BAH domain and coiled-coil containing 1)
- ARHGAP33 (Rho GTPase activating protein 33)
- DHRS2 (dehydrogenase/reductase 2)
- NOS3 (nitric oxide synthase 3)
- CRIM1 (cysteine rich transmembrane BMP regulator 1)
- CLN5 (CLN5 lysosomal BMP synthase)
- EMC7 (ER membrane protein complex subunit 7)
- ADRA1A (adrenoceptor alpha 1A)
- DLEC1 (DLEC1 cilia and flagella associated protein)
- NRP1 (neuropilin 1)
- PREPL (prolyl endopeptidase like)
- CD8B (CD8 subunit beta)
- BDH2 (3-hydroxybutyrate dehydrogenase 2)
- NR2E3 (nuclear receptor subfamily 2 group E member 3)
- CASP1 (caspase 1)
- CORO1A (coronin 1A)
- LLPH (LLP homolog, long-term synaptic facilitation factor)
- TANC2 (tetratricopeptide repeat, ankyrin repeat and coiled-coil containing 2)
- ARHGAP32 (Rho GTPase activating protein 32)
- HBB (hemoglobin subunit beta)
- BMAL1 (basic helix-loop-helix ARNT like 1)
- AK2 (adenylate kinase 2)
- TALDO1 (transaldolase 1)
- IGFBP1 (insulin like growth factor binding protein 1)
- NPR2 (natriuretic peptide receptor 2)
- NR0B1 (nuclear receptor subfamily 0 group B member 1)
- ADCY9 (adenylate cyclase 9)
- GNG5 (G protein subunit gamma 5)
- TBC1D1 (TBC1 domain family member 1)
- EIF5A (eukaryotic translation initiation factor 5A)
- GABRA3 (gamma-aminobutyric acid type A receptor subunit alpha3)
- PVR (PVR cell adhesion molecule)
- FASTKD1 (FASTK mitochondrial RNA regulator 1)
- JMJD7 (jumonji domain containing 7)
- ARHGAP35 (Rho GTPase activating protein 35)
- GOSR1 (golgi SNAP receptor complex member 1)
- ESR1 (estrogen receptor 1)
- HUS1 (HUS1 checkpoint clamp component)
- HUNK (hormonally up-regulated Neu-associated kinase)
- RRBP1 (ribosome binding protein 1)
- GOLGA1 (golgin A1)
- FOXG1 (forkhead box G1)
- DLGAP4 (DLG associated protein 4)
- PHKB (phosphorylase kinase regulatory subunit beta)
- EXT1 (exostosin glycosyltransferase 1)
- INTS3 (integrator complex subunit 3)
- GUCY1B2 (guanylate cyclase 1 soluble subunit beta 2 (pseudogene))
- ATP2B3 (ATPase plasma membrane Ca2+ transporting 3)

Down-regulated or lower (16):
- ALDH6A1 (aldehyde dehydrogenase 6 family member A1)
- ANAPC5 (anaphase promoting complex subunit 5)
- APAF1 (apoptotic peptidase activating factor 1)
- BAIAP3 (BAI1 associated protein 3)
- CCND2 (cyclin D2)
- CENPQ (centromere protein Q)
- CRB1 (crumbs cell polarity complex component 1)
- EIF3G (eukaryotic translation initiation factor 3 subunit G)
- ELAVL1 (ELAV like RNA binding protein 1)
- GABBR1 (gamma-aminobutyric acid type B receptor subunit 1)
- GYS1 (glycogen synthase 1)
- HSPA13 (heat shock protein family A (Hsp70) member 13)
- KCNK7 (potassium two pore domain channel subfamily K member 7)
- P4HA2 (prolyl 4-hydroxylase subunit alpha 2)
- PHGDH (phosphoglycerate dehydrogenase)
- PIK3R3 (phosphoinositide-3-kinase regulatory subunit 3)
